Gene list: ELF4
Species: Homo sapiens
Database: Harmonizome dataset LINCS L1000 CMAP CRISPR Knockout Consensus Signatures
Description: E74-like factor 4 (ets domain transcription factor). The protein encoded by this gene is a transcriptional activator that binds and activates the promoters of the CSF2, IL3, IL8, and PRF1 genes. The encoded protein is involved in natural killer cell development and function, innate immunity, and induction of cell cycle arrest in naive CD8+ cells. Two transcript variants encoding the same protein have been found for this gene.[provided by RefSeq, Jan 2010] (NCBI Entrez Gene Database, 2000)
Link: https://ncbi.nlm.nih.gov/gene/2000
Set type: gene perturbation
Association: gene-gene associations by differential expression of gene A following perturbation of gene B
Measurement: gene expression by L1000 assay

Increased expression (250):
MAP7 LTF DNAJA3 LGALS2 FABP7 TNFSF10 ARPP19 HACD1 COG7 RNF167 TTN SERPINB2 PRUNE2 RAD23B FCER1A XIC TLK2 GNAS S100A8 TARBP1 CCNB1IP1 TNNT1 S100A7 PPP1R15A S100A9
NDFIP1 GJA1 PAN2 CKM NPY BEX3 ANXA3 VLDLR CITED2 CAPN3 AP1S2 NPR3 PRMT1 HOPX PFKP GUCY1A1 PKM MYBPC1 TNNC1 SERPINB8 ALOX5AP MYH3 TCEAL9 CPVL CST7
HPGD ACTN1 MYL1 ACTA1 SPINK2 MEIS2 KLHL41 GRIA2 SLN REEP1 CALML5 TNIK TFEC PEG10 ACTN2 GFAP MYL11 TPM4 GBP1 BASP1 TACSTD2 ADM HLA-A TNNC2 SVIL
KLHDC3 CAMK2B NRGN CLIC3 TIMM22 PPFIA4 INSM1 GASK1B CEACAM8 HOXB13 SLC2A5 CLDN4 BIN2 SNCA G6PD PCP4 SOX11 KLK5 EMX2 SORT1 KRT6A KHDRBS3 SPTSSA MMP8 GYS1
DENND4B MYOZ2 EREG PRSS8 MGAT4A TNNI1 CD59 CORO1A PDLIM3 PNMA2 NVL TPD52L1 CSRP3 SH3BGR ATP2A1 CHI3L1 MYBPC2 H2BC12 SNHG14 DAPK1 FCN1 CA11 SMPX ATP2B4 CA3
ATP6V1D CS PTP4A1 GPR88 MYL6B PRKACA CHI3L2 CA2 P3H2 FOXG1 UQCRFS1 CD164 TSPAN12 KCTD13 SV2A GPSM3 NIBAN1 NT5DC2 TNFSF4 HPGDS RAB5IF FLOT1 RAB27A BBOX1 ATP11B
LRP2 MB MEF2C PAM MSRB2 ATP5F1C PHACTR2 RFC2 LCP1 PRG2 COL4A5 MYL2 MYOF SLC5A6 WT1 NOX4 PRKCQ PON3 DENND2B MEN1 CRCT1 LDB3 STK38L BEX1 TMEM158
AK4 FOSL1 CAVIN2 CWH43 MYOT ITPR1 ADGRE1 NSA2 ACTC1 GTPBP8 IL32 BCL2A1 BCAS3 COX7A2L TARP TYR LCP2 H1-2 SIRT3 COX6A2 MLLT3 P2RX4 MEIS1 RHOB KIF1B
IFRD1 BCL11A PTPRO YME1L1 CDK18 MREG ABLIM1 NOP10 GALNT14 CASD1 IPCEF1 LSP1 SLC25A11 ZBTB38 TM9SF4 CDH3 LRBA DCT ELP5 MRPL17 LMO3 TNNT2 TMEM126B CD34 ARPP21
CITED1 GPR65 PADI2 PPP3CB TSPAN32 ATP2C1 SULT2B1 NRN1 ZNF91 DLK1 KLK7 ARF3 ITGAM UBL3 LETMD1 DMPK C11orf21 CASC3 AQP4 PIGB GLRB BPI SNAP25 BEX4 CD177

Decreased expression (248):
ADIRF, LSM5, CFD, MT1X, CYP4B1, SLC30A1, CFH, TMT1A, MAGEA3, G0S2, SPINK1, MX1, COL14A1, HOXC6, ASS1, IFI27, SERINC5, NT5E, RPS4Y1, MT1H, IL1R1, GPX2, STAT3, ARHGEF40, MT1E,
CEBPA, INSR, EIF1AY, XPO7, SSBP2, TOB1, ITIH5, REG1A, SPON2, NAT1, MMP3, OSR2, KRT19, OLFM4, ISG15, SELENBP1, FGFR1, IFI6, TM4SF4, CLU, GREM1, MT1HL1, ANPEP, CHN1, MCAM,
PCSK5, MT1G, CHRDL1, PLAAT3, MT1F, ZNF423, TBL1XR1, ADGRG2, STC1, PER2, CPT1A, SLC20A1, NFIB, SLC24A3, MGLL, CRISPLD2, C4BPA, CXCL5, IGF1, GAS6, KDM5D, RARRES1, PDGFRL, CYP1B1, PCOLCE,
MMD, ALDH1A3, XK, PDIA4, ASPN, SLC16A5, LYZ, PID1, TBX3, POU2AF1, TMX4, ADGRG6, DEFA5, SRGN, AMIGO2, TRIM22, REG3A, ZNF217, ISYNA1, DACT1, MAGEA12, PDCD4, MUC4, NLGN4X, MDK,
PTGES, AKR1C1, MX2, GNG11, COL5A2, CTSK, LPIN2, REX1BD, PPARG, IKZF1, PSMD11, FGFR2, RGS5, CCN2, DAXX, MXRA5, ZBTB18, ISLR, MAB21L2, GPR137B, DEFB1, TFF3, CHD4, FEZ1, SYNM,
AKR1C2, EVA1B, MT2A, PLTP, CLDN5, REG1B, METRN, CARD10, TERF1, HEPH, DKK1, CAV2, MAT2A, MMP19, CEP170, MME, AXL, L1TD1, SNAI2, TCN1, VPS28, PPP3CA, FKBP14, SLC39A8, SERPINB9,
PRDX2, COL6A2, DCN, SPP1, ELF1, PHF20, SCUBE2, PDLIM4, ELK3, SERPING1, VAMP1, LGALS4, HCRT, ZNF532, RARRES2, FRZB, FECH, ECM2, UPP1, RAMP1, FKBP9, TRIM8, C1R, TMC5, LRRFIP1,
ID1, BST2, CXCL14, DUSP7, PLAU, ZFC3H1, ACKR1, TXN, MXRA8, TXLNA, ABHD3, BRCA1, LAMP5, FBLN1, PRPS2, JCHAIN, CCNF, AZF1, SERPINF1, SKP2, CTSZ, REEP4, IRS1, GMDS, CD209,
FOXF1, DMBT1, EEF1D, STEAP3, PLEKHA5, S100P, ACKR3, NCOA2, SQOR, CD93, FBXO21, LAMA2, CCL20, PSMD2, FCGBP, CHST3, CXCL6, FBLN2, MAF, PBK, TFPI, RAB40B, DCXR, SFPQ, TAP1,
STT3A, IL7R, NR2F6, ENAH, TRPM4, THY1, HELLS, CFB, TRIM29, ZCCHC24, TGIF1, GNAI1, SCRG1, MT1M, IGFBP6, SLC6A2, VTCN1, C6orf62, PLLP, SH3BP4, PQBP1, GOLPH3, MBD1
